# INF2

Organism: Homo sapiens
Source: Harmonizome dataset CM4AI KOLF21J CRISPRi Gene Perturbation Atlas
Set type: gene perturbation
Association: gene-gene perturbation associations by differential expression of gene A following perturbation of gene B
Measurement: gene expression by RNA-seq

inverted formin, FH2 and WH2 domain containing. This gene represents a member of the formin family of proteins. It is considered a diaphanous formin due to the presence of a diaphanous inhibitory domain located at the N-terminus of the encoded protein. Studies of a similar mouse protein indicate that the protein encoded by this locus may function in polymerization and depolymerization of actin filaments. Mutations at this locus have been associated with focal segmental glomerulosclerosis 5.[provided by RefSeq, Aug 2010] (NCBI Entrez Gene Database, 64423)

Increased expression (246):
RTN4RL1, ZNF556, DMRT1, PRSS21, SFTPB, ANXA13, RGS11, NR1I3, ASB4, IL19, KCNJ4, MYH13, PADI3, KRT222, ALDH3B1, C1orf141, LPA, LRRIQ4, ALOX12B, KIF1C-AS1, PRDM16, PLCD4, SULT6B1, CFAP99, P2RY8,
VWA3A, ZCCHC18, ZNF503, SLC22A11, PGAM4, TMEM176A, PPBP, CFAP74, SLC22A16, ALB, SOX1, CD1C, SCG2, PDILT, FABP9, SPINK6, NDST4, EPPIN, DEFB124, OR51A7, F9, TMEM217, TNS4, SLC28A2, FABP12,
OCSTAMP, GFI1, ASPA, ASB12, SLC35G5, TNNI1, TNFSF15, PERM1, GJB1, MTTP, PAX7, ASB17, S100A5, COXFA4L2, H1-6, SAPCD1, CD300LF, VN1R2, BNC1, CSN1S1, PDF, MSANTD5, ACSL5, TTR, CCDC9B,
TMEM275, SCPPPQ1, SPMIP11, NOTCH2NLB, LOC122526780, CD8B2, H3C3, H2BW2, GARIN6, CFAP157, GUCY1A1, C10orf53, LY6H, MSX2, PTP4A1, SCN10A, DSG1, WNT11, AMBP, TRIM60, CLDN2, TUBA3D, FOXD1, NHLRC4, APOBEC4,
F5, SYT15, DLK1, SOAT2, PCDHGC4, FAM131C, C7orf57, GJD4, PRR18, CFAP45, IZUMO1, FAM216B, C5AR2, GLYATL3, CCL27, ADAM2, HAMP, RNF112, AMIGO1, DQX1, PIH1D2, GLOD5, FNDC1, CCDC154, C9orf50,
TBC1D28, PRND, PLA2G4D, OR9Q1, PHOSPHO1, MORC1, NPPA, CCDC158, CDH19, GABRR1, APBB1IP, CD27, RIBC1, NKX6-1, NKX6-3, NKX6-2, CASQ1, DKK1, CCDC70, C1orf185, SLC38A8, DLX1, EVPLL, COX7B2, CFI,
TEKT2, PPP1R14D, P2RX1, MUC4, CHRNA1, SYNGR4, LRRC24, GPRC5A, CLCA1, TMPRSS15, TGM2, AVP, PADI4, GREM1, ZC2HC1B, ITIH2, TECTB, BANF2, PGPEP1L, GPBAR1, ATOH1, POTEF, XCR1, LOXL4, ACOT12,
ADGRF3, FLT3LG, SNX31, ANKRD13D, GLI2, NEURL1, ORC1, GLRB, AP5S1, PCDHA13, GSTT2B, GALNT9, CBFA2T3, ITIH4, PFN4, IL17B, SYCE3, S100A2, PARL, BOD1, RAB29, HMX2, BOLA2B, RIMS1, CHCHD1,
PIP4P1, ADCK2, OCLN, N4BP3, GAS2, TYW2, DCTN4, DRC8, ANKUB1, ME1, TTC39A, DMAP1, SNX2, FERMT3, C1orf116, EFCC1, BBS12, NINL, NFAM1, INTS3, HIC1, NUP42, TM9SF4, ADD2, HDAC8,
ANXA9, PRR16, DNAJC28, MED8, STC1, BTN1A1, ZFAND3, SIM1, BCS1L, ELF1, GAB1, TBC1D8, SNX33, LGALSL, CHEK2, TAF12, TRPC1, NAA40, SEMA3D, SNAPC5, PFKM

Decreased expression (114):
ZC3H12A MYL5 MC1R CALB2 TRPA1 IQCN SLC25A34 C5AR1 AHNAK2 BMP1 CYP26A1 CLEC6A LOC105378220 IMPG1 TGM4 MFSD1 AGBL4 ASCL5 RAB7B MROH5 ACE2 TTLL2 TEX101 LTBP2 NXPE1
ACTL8 SLC6A1 PRELP TLR7 WNT3A MITF TBX15 OR2AG1 MEI1 CC2D2B SUSD2 FGFR3 CYP2J2 GC TCEA3 KIF3B KLK15 BTNL8 NT5C1B DCX CDC20B PCDHGA1 EFCAB12 HS3ST6 TMT1B
TRAPPC6A DDX20 MISP3 IFI16 NIPSNAP3B DGAT2 CPM CHRM2 HDGFL3 ATPAF1 RIPK4 INF2 CHD8 HAUS2 ZCCHC24 PEX3 DYNLT2 ACER3 MID2 MRPL2 SPATA6 APEX1 TMEM41A ZNF221 MUC19
SFRP5 PCDHA10 KCNIP1 ZIK1 PPP3CA SGIP1 PABIR1 SNX4 TRABD2B ANKDD1B MIXL1 RPP14 ZW10 FBL TLN2 PSMD11 CCDC92B CRADD TMEM143 TMED9 TCEANC2 SEC24B ARL5A SCN1B SUV39H2
TSPAN3 MED16 KIF5C RBSN DISP2 H2BC4 SLITRK5 GRIN2A CAB39L HDAC4 CHORDC1 MEF2C TMED4 USP32
